Organism: Homo sapiens
Source: Enrichr library HDSigDB Human 2021
Set type: gene signatures collected for Huntington's disease research
Resource: https://www.hdinhd.org/

Genes (857):
SETX, SH3PXD2B, DNAAF9, PLD1, GAREM1, LHFPL2, IGF1R, LILRA2, IQGAP2, SLC1A3, SCFD2, ACAP3, ITGA9, SLC39A11, FLOT2, B3GNT5, ZNF292, BNIP3L, TTC7A, NCK1, TTC17, SPATS2L, PEX5L, RPS6, STIP1,
NAALADL2, LRRFIP1, JMJD1C, EPB41L2, RTTN, TRIP12, ACER3, LGMN, JAZF1, GATAD2B, ARHGAP17, HNRNPC, JAK2, SHMT1, MT-ND1, ST18, RGS1, SNX6, DOCK1, ARID1B, CEMIP2, RASGRP3, DNAJC13, GPCPD1, TMEM176B,
ZRANB2, SHTN1, PREX1, RAB31, ST6GAL1, PDE4B, SLC4A7, APOO, DDX5, TBC1D16, SLC9A9, PMS1, TMIGD3, CTSC, GPNMB, EIF5, TAF1D, IL21R, HK1, CUX1, SIPA1L1, DENND5A, CHD9, THRB, NFKBIZ,
RHOT1, PTPRK, BLNK, CSF1R, SNX3, SSH2, UBE2D2, NCKAP5, INF2, PPP3CA, ARHGAP15, SNX29, SLC43A2, ADGRG1, RPL6, MED12L, TNPO1, SPTLC2, LY86, RPS19, MXI1, C1QB, USP15, PCDH9, ELMO1,
ST7, CD74, MEF2C, CALM1, MT-CYB, SORCS2, LDLRAD4, BRD4, SDK1, CAPZA2, ERICH1, KANSL1, MCTP1, YPEL2, UGGT2, ST3GAL2, FCGR3A, HSP90B1, HDAC9, XPO1, MBNL2, RASSF1, NCOR2, PPARD, TNRC18,
MEF2A, ERBIN, KCNIP1, NAIP, EVL, AGAP1, RYR2, DNAJB2, FCGBP, SLC6A6, CACNA1D, FRMD4B, ST3GAL1, PDE4DIP, CSNK1A1, ACTG1, UHRF2, CMTM7, MT-ATP6, WSB1, PTPN2, HSPA4, FOXN3, TRIO, PABPC3,
PABPC1, HTRA1, IGSF6, ALCAM, ARID3A, COL19A1, LILRB2, MCF2L, BCL2, SARAF, CKB, FMNL1, TNFRSF1B, PIP4K2A, SRPK2, CSGALNACT1, IL17RA, LITAF, A2M, RREB1, PAG1, IMMP2L, HIVEP3, FCHO1, MBOAT7,
SNX27, GPATCH2L, DRAM1, MAPK14, MGAT1, MYO1D, AKAP13, MBP, PYHIN1, YTHDC2, RPL5, SLC44A1, ATP1B3, LENG8, LILRA6, GRID2, GNA12, PRMT2, PRDM1, GRAMD1B, KLHL6, EEF1A1P5, CFLAR, KLHL5, PILRB,
PPP1R12A, SLC16A10, PNISR, ZMYND8, DOCK8, DPP10, C3, FNBP4, OPRM1, ARRB1, DNAJB1, MIS18BP1, ZEB1, ELL2, MT-ATP8, ITPR2, GPBP1, PACS1, MTSS1, RANBP3L, RPS27A, TUBA1B, FRMD4A, ZNF518A, LAP3,
EML4, CUL1, DTNA, IRAK3, SYT17, TLN2, GLCCI1, LST1, NUP160, IKZF1, MAFB, SOCS6, EIF4A2, FCGR1A, PLEKHA7, GFAP, TRPS1, ZBTB16, NOL4L, VSIG4, SP110, ZFP36L1, SPON1, RASSF8, GLG1,
RPL19, ARRB2, CD53, FOXO3, TNFAIP8, PHACTR1, LILRA4, PELI1, GRK3, KDM4B, GPATCH2, RNF144B, LPCAT2, TTC14, ZFHX3, RUBCNL, MERTK, SP100, HLA-DRA, BHLHE41, RPS24, SDCBP, MALT1, RUFY3, KDM2A,
ARB2A, HSPH1, CTSB, HIF1A, B2M, KIF13A, NEDD4L, HSPA1B, NPL, ADAM28, PFKFB3, KIF1B, FAM149A, APOC1, CALCOCO2, RASGEF1C, RGS10, NAV2, DENND3, ASAH1, MT-CO1, TMTC2, MINK1, NFAT5, FOSL2,
UBC, SKAP2, RPL32, ZNF516, MAP4K4, BTG2, HIP1, KCNQ3, HSP90AB3P, PADI2, AKT3, NFATC3, LILRB1, SYK, AP1B1, ADAP2, CLIP2, CYP27A1, DPYD, RPL14, ADK, RCBTB2, SFPQ, CPEB4, RAB1A,
MOB3A, NDRG1, SAMSN1, MKNK1, MSR1, ZMIZ1, SORL1, PEAK1, SMARCA4, SERINC5, BCAR3, ERC2, MYO9B, FGD4, PRRC2C, HSP90AA4P, PHF20, RPL11, ESF1, WNK1, RAPGEF1, NUFIP2, HERC4, FMN1, SPATA6,
TTYH3, LRRK1, CDK6, FCGR1BP, PRKCA, RPL15, P2RY12, CERS6, C1QC, SDCCAG8, SCLT1, SLC26A3, RPS4X, DUSP10, TPM3, ASCC3, XAF1, CHCHD7, PXK, CADM1, ITGAM, CERK, ASH1L, APBB1IP, BIN2,
CAPZB, GLDN, CREBBP, TAB2, PTGES3, BMP2K, CTSV, RPS23, JDP2, CEBPD, C1QA, DAB2IP, LYST, RASA3, MT-ND3, KLHL24, SUFU, TPT1P8, RANGAP1, UBXN2B, ANP32A, PRKD3, TRANK1, ALPK1, ABHD3,
PTPRG, FLI1, FRYL, LILRA3, SLC7A5, EDIL3, SIK3, PLEKHO1, RNF149, DNAJC5, FKBP5, TMEM156, RASSF2, UBE2R2, PARVG, SERF2, DIAPH2, ACTB, DCTN4, PGK1, BNC2, FAM110B, CRYAB, HECTD2, TIAM1,
PRKCE, ANKRD10, FCER1G, CLASP1, OSBPL3, ARHGAP25, ANP32CP, SLC38A2, SH3RF3, CCNL1, ZBTB20, HSPB1, ANKUB1, DNM3, PDE1C, IQGAP1, MAN1A1, LRCH1, DHFR2, ZFP36, PRKCB, CD63, PCP4, DUSP16, ARHGAP12,
BACH1, MGAT4A, SAT1, RXRA, MAP3K5, ANXA4, TAOK1, FAM193A, HSP90AB1, IL18, ANKS1A, FBXL20, GAB2, NFIC, MAGI1, FNDC3B, KHDRBS1, CELF2, ZNRF2, CCNY, RTN4, PLCL2, PLEKHA2, ZDHHC21, OLR1,
CSMD1, NSD2, FTH1, UVRAG, CYFIP1, PARP8, FBXO42, RSRP1, TUBA1A, ST6GALNAC3, TAF15, MT-CO2, ITGB2, LINGO1, PHACTR2, PLCG2, MRPS6, ELF2, UTRN, SERP1, PAFAH1B1, PTPRC, MOB3B, SMURF1, MT2A,
SH3BP5, TPT1, MAD1L1, SNX29P2, ITGB5, ANK2, DHRSX, TLR2, TMEM181, PTPRD, THEMIS2, TMCC3, SMARCA2, PEBP1, SLC30A10, GNA13, CMKLR1, MT-ND4L, ATP5F1E, FAR2, MT-ND5, ETV5, SIPA1L3, GCC2, NFIA,
FNDC3A, ENTPD1, ENO4, CABLES1, P4HA1, LAPTM5, HNRNPCL4, LPP, LMO2, CTSL, WDPCP, GRN, CHST15, ZBTB1, RNF111, MORC3, DHFR, MB21D2, MT-CO3, FGD2, MPHOSPH8, GNAI2, ARPP21, AFF1, VPS13C,
RIN3, PLEK, PLA2G4A, GSN, WIPI1, PSMA1, ATP8B1, MNAT1, DSCAM, PRKAG2, KYNU, EZR, VTI1A, IRS2, MT1X, FYB1, IL1RAPL1, CRK, S100A11, QTMAN, HIPK2, RPS25, MIB1, TCF25, CLEC16A,
ATP8B4, HNRNPCL2, STAB1, HNRNPCL1, CPM, GALNT2, BMPR2, SLC7A6, FCHO2, CDK19, DOCK4, PDE4A, IBTK, OTULINL, TLR1, MITF, LCP2, CREBRF, KIAA0513, PPP1CB, GAS6, CCND3, PFKL, SLC2A9, CHSY1,
CTSZ, FOXP1, CTBP2, HSP90B2P, NAMPT, KCNIP4, CERS4, SPACA6, TIMP2, PRP4K, SUMF1, HNRNPDL, RPL29, PENK, GDI2, NRDC, PDE8A, LIMD1, STARD13, RBM47, N4BP2L2, RPL23A, ARHGAP26, TRA2A, SAMD12,
TTC28, JARID2, HSPA5, TMEM163, ZNF804A, MAN2A1, RNF220, MBNL1, GOLGA4, ATM, CX3CR1, CYTH4, GPR34, SPP1, RB1, LRRK2, ARHGAP5, PRAM1, NPEPPS, SCIN, NPC1, RCSD1, RABGAP1L, DLEU7, ITFG1,
LASP1, CAMK1D, PITPNC1, PTPRJ, IER3, RAB27A, UBE2J1, PER1, AP2A2, MSI2, BAG3, TXNIP, ACSL1, CADM2, ZNF670, WBP1L, HNRNPA2B1, GSE1, SLA, AXL, CD83, TMSB10, EIF1, SH3BGRL, DNM2,
NR6A1, CEBPB, AHNAK, GBE1, ABR, TMSB4X, DTNB, PTK2B, UGCG, RGS12, PKN2, TFRC, RASSF4, ACOT11, FUS, USP36, PTPRM, NCKAP1L, PLXNC1, TGFBR1, SRGAP2, MT-ND4, ACTR2, DNAJB6, FCGR3B,
FNBP1, MAGI2, ARFIP1, SYNDIG1, PHYKPL, MPZL1, WDFY3, GTF2IRD1, AKR1A1, MSN, SERPINB9, SIPA1L2, IPCEF1, MNDA, TMEM51, BANP, KIF16B, DST, MAP3K3, RASGEF1B, VRK2, CIITA, NCK2, ZFP36L2, WDFY4,
LILRB5, EPC1, FAM13A, UBB, CLK1, CD14, KBTBD12, AGAP3, CTNNA3, PDGFC, DISC1, SLC2A5, ABCA1, TNRC6B, ANKRD11, FARP1, INSR, CHI3L1, ERC1, PHF21A, PLP1, TSC22D3, MAP7, ITPKB, OGFRL1,
RPS7, IFNGR1, PNN, TCF4, NPAS3, SLC27A6, IL6ST, IRF8, PDS5A, HERC1, FTL, SLC16A3, PKM, CMIP, PAQR3, NCAM2, FXR1, ALOX5, CPEB3, ITPR1, PCSK5, GAPDH, FHIT, TBC1D5, CTTNBP2,
PARP14, MAML2, SSBP2, ATXN1, DOCK5, RAB11A, SYTL3, SRSF7, PARVB, MYCBP2, TANC2, BIN1, CD84, UBE2B, S100Z, RTN3, HSP90AA1, GAB1, FRMD5, ACTR3, RALGAPA2, ZHX2, HMGN1, LPAR6, INO80D,
ABI1, PHLPP1, RERE, AOAH, NHSL1, BBX, SETBP1, TCF12, GRAMD4, SPRED1, LYN, SPIDR, LDLRAD3, ARHGAP24, TGFBR2, DYNLL1, ERGIC1, ATG7, NAV3, EEF1A1, BOD1L1, RPL30, XRCC5, IER2, LILRA1,
OSBPL6, HSPA1A, SENP6, EPB41L3, APPL2, SNCA, ITM2B, JADE2, SON, FAM168A, CLMN, ITSN1, PLCL1, ATP5F1EP2, RPLP1, SRGAP1, RAB20, GAB4, WWOX, SORT1, DENND1A, ANAPC16, SRGN, PDK4, USO1,
ID2, ARHGAP20, ANKRD44, IGSF21, CYTH1, ARID4B, MT-ND2

Gene list: Genes Changed In Microglial Cells Of HD Patients Vs Control PMID32681824
Study: PMID:32681824
